# Hexachlorophene

Organism: Homo sapiens
Source: Enrichr library LINCS L1000 Chem Pert Consensus Sigs
Set type: genes differentially expressed after treatment with a drug or compound
Resource: https://maayanlab.cloud/sigcom-lincs/#/Download

Up-regulated or higher (236):
AACS, ACBD3, ACO1, ADIPOQ, AKR1A1, ALDH18A1, ALOX5, ANKRD28, AREG, ARF4, ARFGAP3, ARL1, ARMCX2, ARMCX3, ARNT2, ASNS, ASPH, ASS1, ATF4, AZGP1, BET1, BHLHE41, CA2, CANX, CBLB,
CBS, CCL20, CCNB1IP1, CD40, CD55, CDCP1, CDK5RAP3, CDK7, CEBPG, CEMIP, CFB, CFH, CHAC1, CHI3L1, CLINT1, CNDP2, COG5, COL11A1, COMP, COPA, COPB1, COPB2, CP, CXCL8, DAP,
DDIT3, DDIT4, DDX21, DHDDS, DNAJA3, DNAJB9, DOCK9, DPH2, DUSP11, E2F5, EGR3, EHF, EIF2AK3, EIF2S2, EIF4EBP1, EREG, EVI2A, F2RL1, FAM114A1, FGFR2, FICD, FKBP11, FKBP14, FKBP4, FTSJ1,
G0S2, GCC2, GCNT3, GFPT1, GLRX, GNL3, GOLGA3, GOLGA4, GOLGA5, GOLGB1, GOLT1B, GORASP2, GOT1, GRAMD2B, GREM1, GTPBP2, HAX1, HERPUD1, HK2, HSPA13, HSPA9, HYOU1, ICAM3, IFI16, IFITM1,
IL1R1, IMP4, INHBE, IRS1, JMJD6, KDELR2, KDELR3, KLHDC2, KRT23, KYAT3, L1CAM, LARP6, LMAN1, LONP1, LOX, LRRC59, LTF, LY96, MAGEH1, MAN2A1, MANF, MAP1LC3B, MET, MGLL, MICAL2,
MLPH, MOCOS, MPC1, MTHFD2, MYDGF, NAV2, NDEL1, NEBL, NIT1, NNMT, NPC1, NT5E, NUPR1, ORM1, OSBPL2, PCK2, PDE4DIP, PDXDC1, PER1, PFDN2, PGM3, PHGDH, PLA2G2A, PLAAT3, PLIN1,
PMM2, POU2AF1, PSAT1, PSMG1, PXDC1, PYCR1, PYGB, RABAC1, RABGGTB, RGCC, RIOX2, RNMT, RPS6KA2, RRAGD, RSL24D1, S100P, SCD, SCNN1A, SEC13, SEC23A, SEC24A, SEC24D, SEC31A, SEC63, SERP1,
SGCE, SHMT2, SLC17A5, SLC2A10, SLC35A2, SLC38A1, SLC38A2, SLC39A14, SLC7A1, SLC7A11, SLC7A5, SLCO4A1, SLPI, SNAP23, SOD2, SPINK1, SPP1, SPRY1, SQSTM1, SRGN, SRM, SRP72, SRPRA, SRPRB, SSR3,
STC2, SULF1, TBC1D8B, TBL2, TCEA1, TCEAL9, TFRC, TGDS, THBS2, TIMM9, TMEM165, TMEM214, TMEM243, TMEM39A, TMEM45A, TMPRSS3, TNFRSF10B, TPBG, TPD52, TRAF5, TRAM1, TRIB3, TSC22D3, TTC3, UFM1,
UGT2B28, USO1, WIPI1, XBP1, XPOT, YIF1A, YIPF5, ZHX2, ZNF395, ZNF451, ZNF652

Down-regulated or lower (243):
AMACR, SMAD7, GADD45B, PIR, LBH, CYP1B1, MARCKSL1, TUBB, COCH, HMGB1, STMN1, HOXC6, TXN, LGALS3BP, AQP3, JPT1, CDC20, CENPU, ANPEP, ALDH1A3, FASTKD5, AFF1, F8, TP53I3, SPA17,
HMGB3, GZMB, APOBEC3B, ACAA2, CTSV, MPP1, KLF10, APLP2, ABL1, CX3CR1, CTSW, IP6K2, TSPAN6, CLU, DNAJB1, BAHCC1, CCNF, PDE4D, MLLT11, SEM1, ACOT7, TMEM176B, RBP1, DNM1L, PRKCB,
PTGER4, ARL6IP1, GATA6, KIF20A, CRLF1, EFHD1, GALC, PBX3, RHOBTB1, ZWINT, ERBB2, OLFM1, RXRA, CADM1, JUN, NKX3-1, FCGRT, GALNT11, COL4A5, NXT2, HMMR, HMGN5, HOXA10, WWTR1, CDC25A,
TMEM97, NME4, KRT13, PARM1, GINS2, ID2, PGAM1, HSPA2, TUBB4B, CEMIP2, VRK1, ARHGAP17, GLB1L2, G3BP1, YWHAQ, HSPA8, ITGAE, SMS, CDKN2C, YPEL1, BAMBI, HES1, TARP, EED, SMYD2,
ENG, CST7, SRC, MAFB, ZC3HAV1, SMAD6, NELL2, TPSAB1, PRF1, HSP90AA1, HSPA1A, UBE2S, SSH1, TBX2, TCTA, TMEM106C, CAPZB, TUBB3, HERC5, ACE2, PCLAF, ZC3H4, GLO1, MCM5, TMEM14A,
LAMB1, SERPINB6, TBX3, RHOB, HMGB2, ACAT1, CD96, NEFH, GZMK, EPCAM, NTS, TM7SF3, LDB2, EFHD2, IGFBP2, GZMA, CD99, CCDC81, MAN2B2, SFPQ, AKR1C3, ING3, AKR7A2, ADA, MLF1,
ID3, HNRNPM, HPRT1, DERA, CLEC11A, HSPB8, EOGT, IGLL1, NR2F1, NPY, POLR2A, CTSZ, CD8A, TSPAN7, ABCG2, SGMS1, CBR3, HSD17B11, RPA1, SPR, TUBA1A, MGP, ASPM, GLIPR1, AOC1,
GATA2, HLA-DQA1, EZH2, CKB, MAF, HMOX1, AKAP7, COL4A6, CCL5, XCL1, SCGB1A1, SLC2A4RG, CNOT4, TFAM, FLNA, DENND1B, BCL3, RRM2, GPRC5A, MATN2, SLC27A2, SERPINI1, JUP, FKBP3, TYMS,
CES1, MCOLN1, YLPM1, SORD, SESN1, BEX1, PNMA1, RAMP1, STK26, GCLM, SERPINF1, NID1, CYP1A1, SOX4, TPSB2, WIF1, TRIB2, TCAF1, CALCA, TENT5A, SELENOP, EMP2, PLK2, KANK2, MSMB,
PRKAR2B, FZD7, ATP6V0E2, TMEM50A, SPOCK1, ACTA2, SELENOW, ITM2A, OTULINL, NRIP3, NR0B1, HOXC10, CDH1, PSTPIP2, NIT2, MDK, PTHLH, VPREB1
